# BRD-K36740062_GSK-1070916_HEPG2_24_h_3.33_um

Organism: Homo sapiens
Source: Harmonizome dataset LINCS L1000 CMAP Signatures of Differentially Expressed Genes for Small Molecules
Set type: small molecule perturbation
Association: gene-small molecule associations by differential expression of gene following small molecule perturbation
Measurement: gene expression by L1000 assay

Increased expression (18):
- KRT7 (keratin 7)
- COTL1 (coactosin like F-actin binding protein 1)
- MT1X (metallothionein 1X)
- VDAC1 (voltage dependent anion channel 1)
- TM4SF1 (transmembrane 4 L six family member 1)
- UCHL1 (ubiquitin C-terminal hydrolase L1)
- SESN1 (sestrin 1)
- TACSTD2 (tumor associated calcium signal transducer 2)
- MYO6 (myosin VI)
- BST2 (bone marrow stromal cell antigen 2)
- MT1F (metallothionein 1F)
- VGLL4 (vestigial like family member 4)
- S100A11 (S100 calcium binding protein A11)
- MT1HL1 (metallothionein 1H like 1)
- TIMP1 (TIMP metallopeptidase inhibitor 1)
- HDGFL3 (HDGF like 3)
- ARHGEF3 (Rho guanine nucleotide exchange factor 3)
- SQSTM1 (sequestosome 1)

Decreased expression (42):
1060P11.3, ATP2B1, BCL11B, BEX1, CA1, CA12, CCL20, CCNA2, CD36, CEMIP, CHI3L1, CHST2, COL3A1, COXFA4L2, CPE, CXCL12, DDX3Y, EGR3, GBP1, HBB, HMGB2, IGFBP5, KCNJ2, LGR5, LYZ,
MN1, PLOD2, PLPPR4, POSTN, PPP1R3C, PRC1, PTGER3, REG3A, RGS5, RUBCNL, SCG2, SDC2, SELENBP1, TNC, TPSAB1, TPSB2, VEGFA
